# BRD-K22215695_1-(4-methylbenzyl)-4-[4-(2-methylphenyl)-1-piperazinyl]-1H-pyrazolo[3,4-d]pyrimidine_VCAP_6.0_h_10.0_um

Organism: Homo sapiens
Source: Harmonizome dataset LINCS L1000 CMAP Signatures of Differentially Expressed Genes for Small Molecules
Set type: small molecule perturbation
Association: gene-small molecule associations by differential expression of gene following small molecule perturbation
Measurement: gene expression by L1000 assay

Increased expression (23):
- 1060P11.3
- A2M (alpha-2-macroglobulin)
- AKAP12 (A-kinase anchoring protein 12)
- CHI3L1 (chitinase 3 like 1)
- COL1A2 (collagen type I alpha 2 chain)
- CORO1A (coronin 1A)
- DHRS3 (dehydrogenase/reductase 3)
- DKK3 (dickkopf Wnt signaling pathway inhibitor 3)
- EIF5A (eukaryotic translation initiation factor 5A)
- ETS1 (ETS proto-oncogene 1, transcription factor)
- G0S2 (G0/G1 switch 2)
- INSM1 (INSM transcriptional repressor 1)
- ITGA4 (integrin subunit alpha 4)
- NCAM1 (neural cell adhesion molecule 1)
- NEBL (nebulette)
- NRCAM (neuronal cell adhesion molecule)
- PAM (peptidylglycine alpha-amidating monooxygenase)
- PEG10 (paternally expressed 10)
- PTGS1 (prostaglandin-endoperoxide synthase 1)
- SPARC (secreted protein acidic and cysteine rich)
- SULF1 (sulfatase 1)
- TFPI2 (tissue factor pathway inhibitor 2)
- UBE2J1 (ubiquitin conjugating enzyme E2 J1)

Decreased expression (20):
- COMP (cartilage oligomeric matrix protein)
- MCOLN1 (mucolipin TRP cation channel 1)
- CST3 (cystatin C)
- KLF4 (KLF transcription factor 4)
- ANPEP (alanyl aminopeptidase, membrane)
- ATP10A (ATPase phospholipid transporting 10A (putative))
- BAMBI (BMP and activin membrane bound inhibitor)
- AKR1C3 (aldo-keto reductase family 1 member C3)
- PKM (pyruvate kinase M1/2)
- ID3 (inhibitor of DNA binding 3)
- GLRX (glutaredoxin)
- VGLL4 (vestigial like family member 4)
- CXCL14 (C-X-C motif chemokine ligand 14)
- GRAMD2B (GRAM domain containing 2B)
- PRDX1 (peroxiredoxin 1)
- MAFB (MAF bZIP transcription factor B)
- SIDT2 (SID1 transmembrane family member 2)
- SELENOP (selenoprotein P)
- CHPT1 (choline phosphotransferase 1)
- MAPK6 (mitogen-activated protein kinase 6)
